# CPC006 AGS 6H-BRD-A36630025-0.35

Organism: Homo sapiens
Source: Enrichr library LINCS L1000 Chem Pert
Set type: genes differentially expressed after treatment with a drug or compound
Resource: https://clue.io/

Up-regulated or higher (95):
- AAGAB (alpha and gamma adaptin binding protein)
- ADH5 (alcohol dehydrogenase 5 (class III), chi polypeptide)
- AFF1 (ALF transcription elongation factor 1)
- AKR1B1 (aldo-keto reductase family 1 member B)
- ALG12 (ALG12 alpha-1,6-mannosyltransferase)
- ALPK1 (alpha kinase 1)
- ANP32A (acidic nuclear phosphoprotein 32 family member A)
- ARSD (arylsulfatase D)
- ASB4 (ankyrin repeat and SOCS box containing 4)
- ATG9A (autophagy related 9A)
- ATP2B3 (ATPase plasma membrane Ca2+ transporting 3)
- ATXN2L (ataxin 2 like)
- AURKA (aurora kinase A)
- BAZ2A (bromodomain adjacent to zinc finger domain 2A)
- BIN3 (bridging integrator 3)
- BTBD7 (BTB domain containing 7)
- C11orf71 (chromosome 11 open reading frame 71)
- CA4 (carbonic anhydrase 4)
- CAPN10 (calpain 10)
- CAPZA2 (capping actin protein of muscle Z-line subunit alpha 2)
- CARMIL1 (capping protein regulator and myosin 1 linker 1)
- CASP1 (caspase 1)
- CCDC59 (coiled-coil domain containing 59)
- CCHCR1 (coiled-coil alpha-helical rod protein 1)
- CCND2 (cyclin D2)
- CCR9 (C-C motif chemokine receptor 9)
- CD24 (CD24 molecule)
- CDYL (chromodomain Y like)
- CLEC7A (C-type lectin domain containing 7A)
- CLIP1 (CAP-Gly domain containing linker protein 1)
- CLN8 (CLN8 transmembrane ER and ERGIC protein)
- COLGALT2 (collagen beta(1-O)galactosyltransferase 2)
- CREB3L1 (cAMP responsive element binding protein 3 like 1)
- DICER1 (dicer 1, ribonuclease III)
- EDEM3 (ER degradation enhancing alpha-mannosidase like protein 3)
- EIF5A (eukaryotic translation initiation factor 5A)
- ERG28 (ergosterol biosynthesis 28 homolog)
- FBXO24 (F-box protein 24)
- FN1 (fibronectin 1)
- FZD1 (frizzled class receptor 1)
- FZR1 (fizzy and cell division cycle 20 related 1)
- GAB2 (GRB2 associated binding protein 2)
- GABBR2 (gamma-aminobutyric acid type B receptor subunit 2)
- GHR (growth hormone receptor)
- HAB1
- HDAC6 (histone deacetylase 6)
- HEXIM1 (HEXIM P-TEFb complex subunit 1)
- HLTF (helicase like transcription factor)
- HNRNPA3 (heterogeneous nuclear ribonucleoprotein A3)
- HYMAI (hydatidiform mole associated and imprinted)
- ICMT (isoprenylcysteine carboxyl methyltransferase)
- IFT122 (intraflagellar transport 122)
- IGFBP1 (insulin like growth factor binding protein 1)
- IL12A (interleukin 12A)
- IL22RA1 (interleukin 22 receptor subunit alpha 1)
- INHBE (inhibin subunit beta E)
- JMJD7 (jumonji domain containing 7)
- JUN (Jun proto-oncogene, AP-1 transcription factor subunit)
- KBTBD2 (kelch repeat and BTB domain containing 2)
- KCNJ12 (potassium inwardly rectifying channel subfamily J member 12)
- KCNS3 (potassium voltage-gated channel modifier subfamily S member 3)
- KCTD14 (potassium channel tetramerization domain containing 14)
- KDM4A (lysine demethylase 4A)
- LAMA4 (laminin subunit alpha 4)
- LILRA5 (leukocyte immunoglobulin like receptor A5)
- LSM14A (LSM14A mRNA processing body assembly factor)
- LY75 (lymphocyte antigen 75)
- NPBWR2 (neuropeptides B and W receptor 2)
- NPRL3 (NPR3 like, GATOR1 complex subunit)
- NRCAM (neuronal cell adhesion molecule)
- NSUN5 (NOP2/Sun RNA methyltransferase 5)
- NUBP2 (NUBP iron-sulfur cluster assembly factor 2, cytosolic)
- OR10J1 (olfactory receptor family 10 subfamily J member 1)
- P4HTM (prolyl 4-hydroxylase, transmembrane)
- PDE4DIP (phosphodiesterase 4D interacting protein)
- PIN1P1 (peptidylprolyl cis/trans isomerase, NIMA-interacting 1 pseudogene 1)
- PMP22 (peripheral myelin protein 22)
- PPFIBP2 (PPFIB scaffold protein 2)
- PPIA (peptidylprolyl isomerase A)
- PPP2R5D (protein phosphatase 2 regulatory subunit B'delta)
- PRCP (prolylcarboxypeptidase)
- PRPF18 (pre-mRNA processing factor 18)
- PTMA (prothymosin alpha)
- RARB (retinoic acid receptor beta)
- RTN3 (reticulon 3)
- SERPINA6 (serpin family A member 6)
- SH3BP5 (SH3 domain binding protein 5)
- SOS2 (SOS Ras/Rho guanine nucleotide exchange factor 2)
- SRCAP (Snf2 related CREBBP activator protein)
- SYNE2 (spectrin repeat containing nuclear envelope protein 2)
- TBC1D1 (TBC1 domain family member 1)
- TCF12 (transcription factor 12)
- TM6SF1 (transmembrane 6 superfamily member 1)
- TMEM70 (transmembrane protein 70)
- UBE2C (ubiquitin conjugating enzyme E2 C)

Down-regulated or lower (122):
- DAXX (death domain associated protein)
- SIKE1 (suppressor of IKBKE 1)
- ITGB5 (integrin subunit beta 5)
- COL4A3 (collagen type IV alpha 3 chain)
- BTG3 (BTG anti-proliferation factor 3)
- GTF3A (general transcription factor IIIA)
- EMC8 (ER membrane protein complex subunit 8)
- CCT8L2 (chaperonin containing TCP1 subunit 8 like 2)
- FBXW7 (F-box and WD repeat domain containing 7)
- ZZEF1 (zinc finger ZZ-type and EF-hand domain containing 1)
- RPN1 (ribophorin I)
- COX5A (cytochrome c oxidase subunit 5A)
- NPEPL1 (aminopeptidase like 1)
- ACSL5 (acyl-CoA synthetase long chain family member 5)
- ETFB (electron transfer flavoprotein subunit beta)
- REEP4 (receptor accessory protein 4)
- ADAMTS2 (ADAM metallopeptidase with thrombospondin type 1 motif 2)
- CCZ1 (CCZ1 vacuolar protein trafficking and biogenesis associated)
- SSTR3 (somatostatin receptor 3)
- RPL31 (ribosomal protein L31)
- AMOT (angiomotin)
- ZNHIT6 (zinc finger HIT-type containing 6)
- GRIN1 (glutamate ionotropic receptor NMDA type subunit 1)
- PCM1 (pericentriolar material 1)
- SLC30A10 (solute carrier family 30 member 10)
- SRPK3 (SRSF protein kinase 3)
- HMGA2 (high mobility group AT-hook 2)
- NUP62 (nucleoporin 62)
- AMPD2 (adenosine monophosphate deaminase 2)
- DLG1 (discs large MAGUK scaffold protein 1)
- ZSCAN16 (zinc finger and SCAN domain containing 16)
- AKR1C1 (aldo-keto reductase family 1 member C1)
- HES1 (hes family bHLH transcription factor 1)
- CYP2D6 (cytochrome P450 family 2 subfamily D member 6 (gene/pseudogene))
- UBE3C (ubiquitin protein ligase E3C)
- ACO2 (aconitase 2)
- SOX11 (SRY-box transcription factor 11)
- PLS3 (plastin 3)
- CRTC3 (CREB regulated transcription coactivator 3)
- SPINK2 (serine peptidase inhibitor Kazal type 2)
- SPPL2B (signal peptide peptidase like 2B)
- APPBP2 (amyloid beta precursor protein binding protein 2)
- BOP1 (BOP1 ribosomal biogenesis factor)
- ZNF79 (zinc finger protein 79)
- ALX1 (ALX homeobox 1)
- RGS5 (regulator of G protein signaling 5)
- DDR2 (discoidin domain receptor tyrosine kinase 2)
- PTK2B (protein tyrosine kinase 2 beta)
- CTRB2 (chymotrypsinogen B2)
- ATF7IP (activating transcription factor 7 interacting protein)
- PDHX (pyruvate dehydrogenase complex component X)
- EGR4 (early growth response 4)
- SLC3A2 (solute carrier family 3 member 2)
- BMAL1 (basic helix-loop-helix ARNT like 1)
- ACAP1 (ArfGAP with coiled-coil, ankyrin repeat and PH domains 1)
- COMMD4 (COMM domain containing 4)
- CHRNG (cholinergic receptor nicotinic gamma subunit)
- PLXNA1 (plexin A1)
- RFX1 (regulatory factor X1)
- EDA (ectodysplasin A)
- CRIM1 (cysteine rich transmembrane BMP regulator 1)
- EML4 (EMAP like 4)
- RPA1 (replication protein A1)
- TBC1D9B (TBC1 domain family member 9B)
- ZNF862 (zinc finger protein 862)
- ZNHIT2 (zinc finger HIT-type containing 2)
- ADRB3 (adrenoceptor beta 3)
- DLGAP4 (DLG associated protein 4)
- AMPD1 (adenosine monophosphate deaminase 1)
- NTRK2 (neurotrophic receptor tyrosine kinase 2)
- CAMK2B (calcium/calmodulin dependent protein kinase II beta)
- CXCL13 (C-X-C motif chemokine ligand 13)
- DGCR5 (DiGeorge syndrome critical region gene 5)
- HROB (homologous recombination factor with OB-fold)
- DROSHA (drosha ribonuclease III)
- AP3S2 (adaptor related protein complex 3 subunit sigma 2)
- NPRL2 (NPR2 like, GATOR1 complex subunit)
- APOBEC3C (apolipoprotein B mRNA editing enzyme catalytic subunit 3C)
- ACTB (actin beta)
- GSTZ1 (glutathione S-transferase zeta 1)
- PLXDC1 (plexin domain containing 1)
- CRHR2 (corticotropin releasing hormone receptor 2)
- NQO2 (N-ribosyldihydronicotinamide:quinone dehydrogenase 2)
- SKIC2 (SKI2 subunit of superkiller complex)
- PLP1 (proteolipid protein 1)
- TSPAN6 (tetraspanin 6)
- PLSCR2 (phospholipid scramblase 2)
- FERMT2 (FERM domain containing kindlin 2)
- SLC22A1 (solute carrier family 22 member 1)
- PLSCR4 (phospholipid scramblase 4)
- PLXNB1 (plexin B1)
- CROCC (ciliary rootlet coiled-coil, rootletin)
- RPL18 (ribosomal protein L18)
- SLC38A7 (solute carrier family 38 member 7)
- SRGN (serglycin)
- ARHGAP25 (Rho GTPase activating protein 25)
- VPS28 (VPS28 subunit of ESCRT-I)
- NUP93 (nucleoporin 93)
- SRC (SRC proto-oncogene, non-receptor tyrosine kinase)
- EDA2R (ectodysplasin A2 receptor)
- SLC38A6 (solute carrier family 38 member 6)
- COL1A1 (collagen type I alpha 1 chain)
- DDX17 (DEAD-box helicase 17)
- ZYX (zyxin)
- PKLR (pyruvate kinase L/R)
- RFPL2 (ret finger protein like 2)
- ASGR2 (asialoglycoprotein receptor 2)
- RREB1 (ras responsive element binding protein 1)
- SLC29A1 (solute carrier family 29 member 1 (Augustine blood group))
- DIP2A (DIP2 acetate--CoA ligase A)
- ZSCAN12 (zinc finger and SCAN domain containing 12)
- CRY2 (cryptochrome circadian regulator 2)
- STAT5B (signal transducer and activator of transcription 5B)
- DIAPH1 (diaphanous related formin 1)
- PPP1R14B (protein phosphatase 1 regulatory inhibitor subunit 14B)
- IL4R (interleukin 4 receptor)
- PYCR1 (pyrroline-5-carboxylate reductase 1)
- RAE1 (ribonucleic acid export 1)
- RIMS2 (regulating synaptic membrane exocytosis 2)
- LINC01558 (long intergenic non-protein coding RNA 1558)
- UTP25 (UTP25 small subunit processome component)
- COMP (cartilage oligomeric matrix protein)
